Organism: Homo sapiens
Source: Harmonizome dataset DeepCoverMOA Drug Mechanisms of Action
Set type: drug perturbation
Association: gene-small molecule associations by differential expression of gene following small molecule perturbation
Measurement: protein expression by mass spectrometry

High expression (100):
CELSR3, TCIRG1, SRD5A3, TTC8, EPG5, ALMS1, TAF1B, RFLNB, CRTC3, FLCN, MED8, PLPP6, BTBD8, AGTPBP1, SLC25A44, CTHRC1, ZC3H10, BID, SDR16C5, MDP1, ABHD17B, HOXB9, MKS1, FANCE, TMEM222,
CCDC82, FBXL3, TPM1, RNF146, ZNF669, NDUFAB1, PIGX, SYT7, RCAN1, PRDM4, LYRM1, TEC, PLSCR1, ABHD13, GTF2A1, TAF1D, ZDHHC18, SIPA1L2, GREB1, LRFN3, TGDS, MCRIP2, BRK1, S100A5, CYLD,
PHF13, HEMK2, ZWINT, UNC13B, SARAF, SLC35A3, CALHM2, STC2, PLEKHN1, BMP4, TCEANC2, SLC12A6, TSPOAP1, DGKH, CCDC170, RBAK, RETREG2, CLCN3, SLC12A4, SKA2, PTRHD1, PXDN, IKBKG, PHACTR2, MTSS2,
RAD51D, ANAPC11, IFT57, GINM1, SARDH, TANC2, JUN, ARMCX5, PDZD11, RGS19, FAN1, VPS54, CBY1, MIER2, CCDC97, PWWP3A, BLTP1, THEMIS2, NHEJ1, ZHX2, C2CD3, B4GALT2, ATP8B1, C19orf25, GDPGP1

Low expression (100):
- ZNF444 (zinc finger protein 444)
- RGL3 (ral guanine nucleotide dissociation stimulator like 3)
- PCGF3 (polycomb group ring finger 3)
- TSPYL4 (TSPY like 4)
- MAN2A2 (mannosidase alpha class 2A member 2)
- TLL2 (tolloid like 2)
- FBXL8 (F-box and leucine rich repeat protein 8)
- CMTM4 (CKLF like MARVEL transmembrane domain containing 4)
- SP6 (Sp6 transcription factor)
- RBM4B (RNA binding motif protein 4B)
- NR1D2 (nuclear receptor subfamily 1 group D member 2)
- RNF170 (ring finger protein 170)
- ARG2 (arginase 2)
- IRF2 (interferon regulatory factor 2)
- TCOF1 (treacle ribosome biogenesis factor 1)
- FBXO17 (F-box protein 17)
- DIP2C (DIP2 acetate--CoA ligase C (putative))
- PGAP4 (post-GPI attachment to proteins GalNAc transferase 4)
- SBNO2 (strawberry notch homolog 2)
- RNF130 (ring finger protein 130)
- KDELR1 (KDEL endoplasmic reticulum protein retention receptor 1)
- RNF126 (ring finger protein 126)
- LRFN1 (leucine rich repeat and fibronectin type III domain containing 1)
- NKAPD1 (NKAP domain containing 1)
- LENG9 (leukocyte receptor cluster member 9)
- SPATA20 (spermatogenesis associated 20)
- FGFR1OP2 (FGFR1 oncogene partner 2)
- CASP9 (caspase 9)
- MGRN1 (mahogunin ring finger 1)
- C2orf42 (chromosome 2 open reading frame 42)
- DAAM1 (dishevelled associated activator of morphogenesis 1)
- ONECUT2 (one cut homeobox 2)
- PDE8A (phosphodiesterase 8A)
- NFYB (nuclear transcription factor Y subunit beta)
- SYNGR2 (synaptogyrin 2)
- NOLC1 (nucleolar and coiled-body phosphoprotein 1)
- ADAM19 (ADAM metallopeptidase domain 19)
- PJA1 (praja ring finger ubiquitin ligase 1)
- PPP1R15A (protein phosphatase 1 regulatory subunit 15A)
- MAP2 (microtubule associated protein 2)
- CDPF1 (cysteine rich DPF motif domain containing 1)
- WDR59 (WD repeat domain 59)
- ZFTA (zinc finger translocation associated)
- DCLRE1B (DNA cross-link repair 1B)
- JMJD8 (jumonji domain containing 8)
- NEU1 (neuraminidase 1)
- SLC43A2 (solute carrier family 43 member 2)
- IFIH1 (interferon induced with helicase C domain 1)
- DUOX1 (dual oxidase 1)
- MMACHC (metabolism of cobalamin associated C)
- BAIAP2 (BAR/IMD domain containing adaptor protein 2)
- MED22 (mediator complex subunit 22)
- COMMD5 (COMM domain containing 5)
- HLA-F (major histocompatibility complex, class I, F)
- SULF2 (sulfatase 2)
- SEMA6B (semaphorin 6B)
- FER1L5 (fer-1 like family member 5)
- CYB5R2 (cytochrome b5 reductase 2)
- NKAP (NFKB activating protein)
- ZNF618 (zinc finger protein 618)
- KLHDC3 (kelch domain containing 3)
- IGFBP6 (insulin like growth factor binding protein 6)
- NRP1 (neuropilin 1)
- PSIP1 (PC4 and SRSF1 interacting protein 1)
- ZNF729 (zinc finger protein 729)
- AMDHD1 (amidohydrolase domain containing 1)
- FAM120C (family with sequence similarity 120 member C)
- VCF1 (VCP nuclear cofactor family member 1)
- PGPEP1 (pyroglutamyl-peptidase I)
- MKRN4P (makorin ring finger protein 4, pseudogene)
- RBM15B (RNA binding motif protein 15B)
- RDH10 (retinol dehydrogenase 10)
- SIRT3 (sirtuin 3)
- ZFYVE26 (zinc finger FYVE-type containing 26)
- CST6 (cystatin E/M)
- ANKRD36C (ankyrin repeat domain 36C)
- TXNDC11 (thioredoxin domain containing 11)
- DERPC (DERPC proline and glycine rich nuclear protein)
- FBXL20 (F-box and leucine rich repeat protein 20)
- TMEM263 (transmembrane protein 263)
- ZNF77 (zinc finger protein 77)
- TMEM40 (transmembrane protein 40)
- FKBP1A (FKBP prolyl isomerase 1A)
- STARD3NL (STARD3 N-terminal like)
- GPN2 (GPN-loop GTPase 2)
- TBC1D20 (TBC1 domain family member 20)
- ELL2 (elongation factor for RNA polymerase II 2)
- UPF3A (UPF3A regulator of nonsense mediated mRNA decay)
- PLEKHG2 (pleckstrin homology and RhoGEF domain containing G2)
- COX7A2 (cytochrome c oxidase subunit 7A2)
- RAB5IF (RAB5 interacting factor)
- BBS4 (Bardet-Biedl syndrome 4)
- PKD2 (polycystin 2, transient receptor potential cation channel)
- H1-4 (H1.4 linker histone, cluster member)
- POLR1G (RNA polymerase I subunit G)
- CAMKK1 (calcium/calmodulin dependent protein kinase kinase 1)
- PRDM15 (PR/SET domain 15)
- PACSIN1 (protein kinase C and casein kinase substrate in neurons 1)
- DNAH5 (dynein axonemal heavy chain 5)
- RPGR (retinitis pigmentosa GTPase regulator)

Gene set: 2,4-Dichlorophenol
A dichlorophenol that is phenol carrying chloro substituents at positions 2 and 4. (Chemical Entities of Biological Interest Ontology, CHEBI_16738)
Link: https://pubchem.ncbi.nlm.nih.gov/compound/8449
